Silenced gene: CHCHD1
Species: Homo sapiens
Database: CM4AI KOLF21J CRISPRi Gene Perturbation Atlas, Harmonizome

Up-regulated genes (242):
ACVRL1, ADAD2, ADAM2, ADH1A, ADRA1B, AKAP17A, ANKRD62, AQP6, ARHGAP32, ARL14EPL, ASPDH, ATP12A, ATP23, ATXN1L, BBS4, BCL2L15, BDH2, BRDT, BTN1A1, C1orf167, C9, CAMK2D, CCDC152, CD226, CDKN2B,
CEP44, CFAP45, CFAP47, CFAP97D2, CHCHD7, CHRNB2, CIST1, CIT, CLEC18B, CLEC1A, CLEC7A, CLXN, COL17A1, CXCL2, CXorf58, CYP2D6, DAND5, DCDC2B, DCT, DCTN6, DGKQ, DIPK1C, DND1, DPH5, DRP2,
DTHD1, DUSP29, DYNAP, EIF3A, ELOVL3, EMG1, ENPP6, ENTPD8, EOMES, ERF, ERFE, ESYT2, ETNPPL, FAM9B, FBXO40, FGR, FIGLA, FIMP1, FREM2, GABRB1, GAD1, GGTA1, GJA5, GPR146, GPR17,
GPRC5A, GRAMD1A, GSDME, GSTA4, H2BK1, H3C14, HBA1, HLA-DRB5, HOATZ, HPGD, HROB, HYDIN, ICAM2, ICE2, IL10RA, IL21R, IL9R, IMPG2, INSL6, ISCA2, ISLR2, ITGAD, JDP2, KCNA7, KCND3,
KCNK16, KCTD1, KIF23, KLK11, KLK3, KPNA2, KRT80, LGALS12, LMNTD2, LOC102723564, LRRC32, LRRC38, LRTM2, LY6G6D, MAB21L1, MAPKAPK3, MGRN1, MIA, MILR1, MLC1, MOV10L1, MRFAP1L1, MRGPRX3, MRPS26, MS4A3,
MS4A5, MSX1, MUC22, MYEOV, MYORG, NABP2, NACA, NAT2, NCCRP1, NDC1, NDST4, NDUFS6, NKX2-5, NKX6-1, NOL6, NPAS4, NPFFR1, NPPC, NQO1, NRROS, OLFM4, OR52P1, OR5A1, OR9Q1, OSGIN1,
PARP3, PCDHGA3, PCED1B, PCSK7, PDCD1LG2, PF4V1, PHF20, PIH1D2, PIP, PLCD1, PLEKHG7, POLR2C, PPP1R3A, PRAP1, PRM1, PRR18, PRR20G, PRSS55, PTGDR, PTH1R, PTPN20, PTPRC, RAX, REC114, RPL11,
RPL26, RPL27A, RPL31, RPL38, RPL3L, RPS12, RPS16, RPS17, RPS18, RPS23, RPS27A, RPS28, RSPH10B2, S100A11, SAMD5, SCEL, SCG2, SCRT1, SEPTIN10, SERPINA5, SETD4, SHE, SIGLEC11, SIM2, SLAMF1,
SLC25A15, SLC26A9, SLC38A8, SLC46A2, SLC49A3, SLX1A, SP140L, SPDYE5, SPDYE9, SUSD2, TACSTD2, TBXT, TCP11, TDO2, TEX29, TFCP2L1, THEM4, TMEM119, TMEM191B, TMEM260, TMEM86B, TMIGD2, TNFSF11, TNFSF8, TNXB,
TOMM7, TRIM7, TSSK4, TWIST1, UBXN7, UQCRH, VMA21, VSNL1, WDPCP, WDR19, WDR33, XAB2, XPO7, ZAR1L, ZC3H11D, ZPLD1, ZSCAN4
